CB-97-LV32_0.1uM
Homo sapiens, Harmonizome dataset NIBR DRUG-seq U2OS MoA Box Gene Expression Profiles

Dose=0.1uM, Piperine, MAO-B Inhibitors;MAO-A Inhibitors;ACAT Inhibitors targeting MAOA, MAOB, ACAT1 (Novartis, 638024)

Link: https://pubchem.ncbi.nlm.nih.gov/compound/638024
Set type: drug perturbation
Association: gene-drug perturbation associations by differential expression of gene following drug perturbation
Measurement: gene expression by RNA-seq

Increased expression (15):
RHOG, CDC20, RNF181, GPS1, EIF4EBP1, HSPB1, TUBB, PFN1, GAPDH, LSM7, KRT81, SNRPB, PPDPF, ACADVL, MFAP2

Decreased expression (23):
RPS20 RPS12 RPS27A UQCRFS1 FRMD6 EIF3I ACOT4 RPS17 HLA-B RPS23 RPL12 MLLT11 RPL27A RAN NBEAL1 TOMM7 CSTF1 RPS4X XPNPEP1 CENPW EID1 ZNF512 TIMMDC1
